Organism: Homo sapiens
Source: Enrichr library Sciplex Drug Perturbation Signatures 2025
Set type: genes differentially expressed after treatment with a drug or compound
Resource: https://jaspar.elixir.no/

Up-regulated or higher (498):
AAK1, ABAT, ABCA12, ABCA5, ABCC3, ABL2, ACOX1, ACTR2, ADAMTS19, ADCY9, ADGRG6, ADGRV1, ADIPOR2, AFF4, AHCYL1, AHNAK, AKT1, ANKRA2, ANKS1B, ANKS3, ANO6, AP2M1, AREG, ARFGEF2, ARFGEF3,
ARHGAP35, ARHGEF3, ARID1A, ARID3A, ARID5B, ARPC2, ASAP1, ASCC3, ATG13, ATG4B, ATOSA, ATP1B1, ATP2A3, ATP5F1E, B3GALNT2, B4GALT1, BACE1, BAX, BCL2L1, BCL2L2-PABPN1, BMP7, BMPR2, BPTF, BRCA2, BRD2,
BRD3, BRD4, BRI3BP, BRWD1, CALM1, CALM2, CALR, CAMK2G, CAPN8, CAPNS1, CASK, CBX5, CC2D1A, CCAR1, CCDC47, CCDC83, CCDC92, CCND1, CCSER1, CCT4, CD151, CDC42SE1, CDK8, CDPF1, CENPP,
CEP104, CEP350, CHD4, CHD8, CHMP1A, CKAP4, CKAP5, CLDN3, CLIP1, CLSTN1, CLTC, CLU, CMBL, CMTM8, CNNM4, CNOT1, COBLL1, COP1, COPA, CPLANE1, CREBBP, CSDE1, CSNK1D, CSNK2A2, CST3,
CUEDC1, CYB561, CYBA, CYRIB, DCAF7, DCP2, DDB1, DDB2, DDIT4, DDRGK1, DDX5, DDX54, DDX56, DENND1B, DHCR7, DHTKD1, DHX57, DIP2B, DNAJA1, DNAJC22, DNAJC5, DNM2, DNMBP, DOCK6, DPM1,
DPYD, DRAM1, DSPP, DST, DYNC1H1, EEF1A2, EEF2, EIF3A, EIF4G2, EIF4G3, EMC4, ENO1, ENSA, ENTREP1, EP300, EPC2, EPCAM, EPS15L1, ERC2, ERCC6L2, ERGIC3, ERMP1, ERRFI1, ESYT2, ETFA,
EXOC7, FAF2, FASN, FBP1, FBXL19, FBXO42, FBXW11, FDPS, FGD4, FLNA, FLNB, FNBP4, FOXA1, FTSJ3, GALNT6, GAN, GAPVD1, GATAD2B, GDF15, GIGYF2, GIPC1, GLCCI1, GLYR1, GNAS, GNB1,
GOLGA2, GOLGB1, GOLPH3, GPR137C, GPRC5A, GRAMD1A, GRINA, GSPT1, GTF3C4, HACD2, HDAC8, HDGF, HDLBP, HECTD1, HECTD4, HELZ2, HERC4, HIF1A, HIPK1, HLA-E, HNRNPH1, HNRNPU, HOOK2, HS6ST3, HSP90AA1,
HSPA5, HSPB1, IER3, IGFBP5, IL4R, INPP4B, INTS6, INTS8, IQANK1, IQGAP1, ISG20L2, IST1, ITGB6, ITSN2, JTB, KDELR1, KDM5B, KHSRP, KIAA0319L, KIAA1217, KIDINS220, KLHL36, KMT2A, KPNA2, KPNA6,
KPNB1, KRT18, KRT19, KRT8, KRT80, KTN1, LAMP2, LARP1, LCOR, LDLRAD4, LGALS12, LGALS3, LITAF, LMAN1, LOC112694756, LRRFIP1, LSG1, LURAP1L, LY6E, MACROD2, MAN1A1, MAP3K2, MARCHF9, MARK2, MAVS,
MBNL2, MBOAT7, MCU, MDK, MDM2, MECP2, METTL16, MGAT4A, MIB1, MICU2, MKI67, MRPL41, MXD4, MYH14, N4BP3, NBEAL1, NCAPG2, NCOA3, NDUFA13, NDUFAF6, NECAB1, NECTIN2, NEDD8, NFAT5, NFATC3,
NFE2L1, NFX1, NHS, NIBAN2, NPC1, NQO1, NRIP1, NSD1, NUCB1, OAZ1, ORAI2, OSBPL9, PA2G4, PABPC1, PACS1, PAWR, PCYT1A, PDCD6IP, PGPEP1, PHACTR2, PHLDA3, PHLPP2, PHPT1, PIEZO1, PIK3C2A,
PIK3C2B, PKM, PMEPA1, POTEF, PPDPF, PPIB, PPL, PPM1D, PPP1CA, PPP1R12A, PPP1R13B, PPP1R13L, PPP1R9A, PPP4R3A, PPP6C, PPP6R3, PRDX2, PRICKLE2, PRKD1, PRKD2, PROC, PRPF8, PRRC2C, PRXL2A, PSMA3,
PSMA4, PSMC5, PSMD1, PSMD2, PSMD6, PSME4, PSPC1, PTK2, PTMA, PTPN11, PTPN12, PTPRA, PXDN, RAB1A, RAB31, RABGAP1, RABL6, RAD23A, RARG, RASSF3, RBBP6, RBM10, RBM15, RBM17, RBM47,
RDX, REEP3, REV3L, RHOC, RHPN2, RNF213, RPL13A, RPL18, RPL19, RPL23, RPL37A, RPL5, RPL6, RPS13, RPS19, RPS23, RPS27L, RPS3, RPS4X, RPS6KB1, S100A10, S100A11, SCD, SCLT1, SCUBE2,
SDC4, SENP6, SEPTIN9, SERPINA3, SERPINH1, SESN2, SET, SF3B1, SFPQ, SHC4, SIDT1, SKA3, SKIL, SLC12A2, SLC25A5, SLC35B4, SLC38A1, SLC38A2, SLC39A6, SLC3A2, SLC41A1, SLC44A2, SLC6A6, SLC7A2, SMARCA4,
SMC3, SNTB2, SNX5, SORT1, SPAG9, SPG7, SPPL2A, SPTAN1, SPTBN1, SPTSSB, SRGAP1, SRPK2, SRRM2, STAM, STARD10, STOM, STRN3, STX16, STXBP3, SUCO, SUMO2, SUN1, SUPT20H, SYTL2, TACC1,
TANC2, TASOR2, TBX2, TCEAL4, TGOLN2, THEM6, THRAP3, TINCR, TLK1, TM9SF3, TMBIM6, TMEM131, TMEM150C, TMEM165, TMEM205, TMEM238, TMEM64, TMTC3, TNFRSF12A, TNPO3, TOB1, TOB2, TOM1L2, TPD52, TRIO,
TRIOBP, TRMT112, TTC3, TTC39A, TUBA1B, TUBB, TUBB4B, TUBD1, UBE2H, UBE2K, UBE2M, UBE2R2, UBE3A, UBL4A, UBN1, UBR4, UBTF, UBXN4, UIMC1, UQCRQ, USP8, UVRAG, VAPB, VCP, VHL,
VMP1, VPS72, WDR59, WNK1, WWP1, XIAP, XPOT, YBX3, YLPM1, YWHAB, YY1, ZER1, ZFAND3, ZFP36L1, ZFR, ZHX3, ZKSCAN1, ZNF106, ZNF148, ZNF217, ZNF609, ZSWIM6, ZZZ3

Down-regulated or lower (500):
SYNE2 SCAF8 ISG15 SUCLG2 SLC24A3 MACC1 IFI6 ENOSF1 SFMBT2 MED13L USP24 AMBRA1 MLLT10 PNISR RASAL2 NUP62 ZNF407 ROBO1 ANKRD11 MAP3K5 PLIN4 TRIM33 PBX1 TCF7L2 BSG
ADNP EXT1 PARD6B LMBR1 COL18A1 RBPMS PMM2 RPL3 ZBTB2 CD164 DPH6 CDK6 BMPR1A METTL15 ADAM22 KDM2B UTRN RFX7 RAD51B TEX14 GEMIN5 GPHN ATXN7 EPS8 RNFT1
LIMS1 EPB41L2 TPM4 NR2C1 CEMIP2 CTSD TPD52L1 KARS1 RPS29 SYT12 ADCY1 CDK5RAP2 GPBP1 TTC28 HNRNPA1 SIAH2 MIS18BP1 MBTD1 MYT1 SBNO1 USP32 THSD4 CMIP RPL31 LYPD6
CHST15 H2AJ AGO2 ABR ANKRD27 PPP3CA CA12 GET1 RSRC2 BABAM2 RAD23B FANCC ZFP64 RPSA STARD13 ABL1 NUP155 NOS1AP TENM3 ARL3 NHERF1 RIPK1 CTSA GAB2 MCM6
CDK17 FAM117B ARFGEF1 TRAPPC9 ZBTB35 ITPR2 RBFOX2 ERBB3 GMDS KDM2A AGAP1 SLC16A7 NUCKS1 RPS9 NAALADL2 PUS7 SDK1 SND1 MB21D2 PIP4K2A PSD3 ACACA LARGE1 PIK3CB ARHGAP12
RPS25 LRRFIP2 PTPRS MALRD1 CBR4 AK8 USP14 CDK13 RPL8 PRKCE CUX1 PRPF3 EPHA4 SFXN2 SPIDR GABPB2 HNRNPA3 SNX6 PPP2R3A SHLD2 GPC6 H1-10 ARHGAP10 SHISA9 STXBP5
VKORC1L1 NCK1 EIF4B SLC9A2 CDC42SE2 MCL1 CLOCK RREB1 ZNF236 CSE1L UTP20 WIPF1 EZH2 COPZ1 FMN1 ARHGEF12 ODF2 KPNA3 SLC39A11 OTUD7B RCL1 ATG5 OXSR1 SYTL4 CDKAL1
CTNNA3 SLCO3A1 LIN9 CD9 TEX2 XPO1 CEP95 PLXDC2 TFF1 SLC25A17 ATXN1 PHF14 SH3BP5 KCNK5 RPS16 CCN5 ACTG1 CERCAM BRIP1 DAAM1 DLG5 EFNA5 ESYT1 OPHN1 IRS1
CD81 PITPNC1 CYREN LPP ERBIN PDLIM5 HEATR5B C1QBP KDM6A TMEM164 RPS17 APRT GNL3L CDYL KDM7A ABTB2 AFG2A MYB CD55 AHCYL2 EPB41L5 DLG1 PATJ SMAD1 ASXL2
CHURC1 BCAS3 RAB25 MGRN1 TMPRSS4 RAP1B VTI1A SEPTIN11 MICU1 PALLD PCCA CMSS1 TFF3 SIPA1L1 ITPRID2 VPS13B SMIM44 HMMR NCOR1 RBM3 IGFBP4 BST2 HNRNPF SLC44A1 MYO6
RPS6KC1 GTF2A1 PTGES3 POLK BCL2 RABGAP1L G3BP1 PRTG MYO1D NBAS UBE2E3 INTS2 WWTR1 LYPD6B ZNF431 SULF2 TRIM37 CTPS2 MAML3 FARS2 MMP16 LRBA PCYOX1 TSG101 MYO19
TMCC1 SERPINA2 RILPL1 RANBP17 TIAM1 LDLR GPATCH8 NPAS3 NR3C1 NIPSNAP1 BBX RALA CDK19 RPL37 OXR1 ZHX2 NSD2 PDSS2 GNAQ CDH18 PSME1 PARD3 TMEM178B RUNX1 RPL30
TRPS1 TBL1X EIF3H CHD6 HS3ST3A1 EXOC4 PRC1 THBS1 LRP1B CLNS1A TPM1 COASY NBPF12 ZNF644 DCDC2 CNKSR3 RPS8 PSMA2 TMTC2 UBE2E2 NFIB LGALS3BP ARID1B PPP2R5E MAP7
FOS MCM5 JMJD1C SLC1A5 TLE1 FOXP1 CXXC5 SHANK2 DSCAM CLIC4 SIPA1L3 NCAM2 SINHCAF TAMM41 CCDC91 GFRA1 H3-3B TPM3 RALGAPA1 KMT2C THADA ATP6V0E1 UBE4B DNAJC1 KMT2E
NRCAM ZNRF3 FOXK2 TMX1 IMMP2L CFAP44 SMYD3 MCCC2 ATXN7L1 EVL KLF6 ZNF292 CACUL1 RERE DHX15 PTPRG ACTN4 COG5 RPL11 PBX3 FAM120A WWOX CTNNA1 ZDHHC20 SQLE
HNRNPC SPINT2 RPL28 CA4 SPG11 BCAS4 MRPS35 ZFHX3 NCKAP5 VSIG10 FGGY IGF1R CAPZB PNPT1 RORA NCOA2 ELF2 EHBP1 AVL9 FZR1 NUP98 CGGBP1 PFKFB3 MSI2 FAM222B
RACK1 WDR33 TOM1L1 PCDH7 SETD7 RARS1 TTF2 EXOC6B SVIL ATRNL1 R3HDM2 SERINC5 PIK3R1 PKIB LUC7L3 CSTPP1 RPS18 SGCG BAZ2B TOP2A SEC13 PIK3CA SLC30A9 DIAPH3 MYL12A
KCTD3 HNRNPA2B1 TYW1 SAMD1 AKAP13 ZCCHC7 EIF2AK2 FREM2 CPSF7 ATG7 AMZ1 EEFSEC TBC1D9B MINDY2 MED13 IRS2 EIF5AL1 JARID2 SHROOM3 MAST4 PLA2G12A LSR SLC7A1 TBC1D32 TRPM7
RTN3 RPL35A ETV6 ST8SIA6 KAT6B NVL FRMD5 MAP4 STK24 JUP ITPK1 FKBP5 RFWD3 APBB2 GREB1 TMF1 BCAT2 KIF13A FKBP4 FUT8 PPRC1 GATA3 SETD1B TNK2 PDE7A
RPL23A TUFM COA1 TRAPPC12 PITPNA FAM13B HLCS HNRNPUL1 FAF1 ASF1B YAP1 SUMF1 CPT1A CHML NSMCE2 EEF2K TNRC6B EZR CCDC170 RPL34 ATG10 ESR1 AGR3 RTN4RL1 SLC35E3

Gene set: MCF7 FLUOROURACIL 10UM 24H
